Gene list: BRD-K04992384
Species: Homo sapiens
Database: Harmonizome dataset LINCS L1000 CMAP Chemical Perturbation Consensus Signatures
Set type: small molecule perturbation
Association: gene-small molecule associations by differential expression of gene following small molecule perturbation
Measurement: gene expression by L1000 assay

Increased expression (235):
RBM25, MTERF4, ARMC9, GSTM3, GMNN, SLC35A1, HSP90B2P, BIRC5, TMEM70, CBR1, TMEM242, TMEM168, EIF4E2, RBM4B, ENY2, UBE2W, CNIH4, RWDD1, PDCD10, SCP2, PLEKHF2, TTK, RPA2, SAR1B, MOB4,
ATG4B, PREP, MBIP, TGDS, ITGB5, ASPM, NUDT21, CEACAM6, RAD54B, COPS4, PSMA5, TIPRL, EFEMP1, DCTN3, ELOC, STK25, IKZF2, SPP2, DDX50, PSMC6, KLHL12, PEX11B, ASNSD1, THAP1, IFNGR1,
KATNA1, GSTA4, POLB, EZH2, NUP62, ATP6V1A, SLC30A5, CCNL2, ZNF550, COX17, CDK1, TWSG1, PEX13, PRCC, SPTSSA, MORC3, POU4F1, DEPDC1, FBXO9, ZNF460, EAPP, DLGAP5, C1orf159, ANKRD46, TIAL1,
PRP4K, PSRC1, RRP8, FAM193B, SNRPG, TMEM59, EED, PRKAB2, APMAP, RAF1, TGS1, CEPT1, MAX, CDKN3, GEMIN2, TXNIP, TAF12, TPX2, FASTKD1, SEPTIN2, RPP40, CLINT1, COL19A1, RYK, SETMAR,
WDR41, PASK, SLC39A9, LIPT1, VIPAS39, MTSS1, TNFRSF10D, FASTKD3, ZNF211, CLEC1B, RIDA, TRMT112, TRIM21, FNTB, HPSE, COPS7B, SLC25A20, PTPN21, MAB21L2, SNORA21, CAPZA2, ZFYVE21, TMPO, GTF2E1, ZSCAN31,
MBD4, PSMC4, FBXO5, RNF8, NAPG, FUBP1, CITED2, SHOX, CAND2, ATP10D, PIH1D1, MYH4, ANTXR1, PIGN, METTL17, LIN7B, HMGB3, TMEM14B, BAG4, PCID2, OTUD3, MRPL22, TBC1D2B, SULF1, TMEM120B,
PPP2R1B, SSB, MRPL49, SSR1, PALS1, ZNF223, EIF2B3, ZFY, ABCD3, DPY19L4, ATP6V1H, ZKSCAN4, VBP1, PTS, FOXN2, COA1, ZBTB6, NDUFA10, PRELID3B, RCHY1, SUCLG1, HLTF, NAXD, RCN2, HDAC2,
CCL7, BCAS2, NDC1, CCNK, ITGB3BP, CNIH1, HOXD10, HIKESHI, NRAS, FBXO38, IFI44, VPS45, UTY, DCP2, ACTL6B, BACE1, XPO1, RPS19, SF3B1, MREG, GCH1, PSMA6, GGH, TBX5, GABPA,
TM2D3, RLIG1, UIMC1, TROAP, HSD17B6, METTL16, SNX2, PIP4K2B, FMR1, BOLA1, TM2D1, GCDH, DR1, SPA17, ASF1A, UBE2V2, AUP1, TIMM17A, CENPT, USP15, PRDM13, TOPORS, PHKG2, ZCCHC10, SAC3D1,
GTF2B, C1orf50, AP4S1, ATXN3, TAGLN3, OPN1SW, STAU2, CCNB1, GNAI3, DDX41

Decreased expression (222):
DENND5B, TBL1X, ZNF91, RFC2, OSBPL10, TWF2, PARN, GPRC5B, ZNF768, CTNND2, ADGRG1, NFATC1, SOX9, TTYH1, PMP22, SLC52A2, ZKSCAN1, ANKRD11, EPM2A, NR2F1, SLC25A13, FOSL1, TBX2, DUSP5, HES1,
TRIM9, G6PC2, HIP1, CAPN2, TAPBPL, METRN, NACA4P, ST8SIA1, PDIA2, HDAC4, MAP7D1, CDH22, KLF2, AFF2, UNKL, S100A11, C6orf47, ESR2, EGR1, MICAL2, FBN2, FZD2, RAI14, SNCAIP, TRIM8,
FLT1, NUDT18, DMTN, CHST11, EFCAB6, ALDH1A3, PTN, NRXN1, LYZL6, FKBP2, NRIP2, TLE1, LTBR, PER2, ARHGEF2, JUND, RUNX1, MAK, LHX1, NHERF4, COL9A2, LPP, TUBGCP4, TPT1, FMNL1,
TMC6, RIPOR1, MMRN2, FBXL14, NDE1, DDX42, SFMBT1, ERC1, LRP2BP, LALBA, S100A6, PDE4D, PRR34, CTBP2, CORO2B, GPR161, LRRC23, GPR4, PHLDA1, IER3, AXL, SEPTIN9, PLEKHA5, PDE1B, LMAN1L,
CACNA1A, IGF1R, FOS, DOHH, PARP4, HK1, ENPEP, PHC2, SDF2L1, IFT140, CLCN4, KLF6, NTRK3, ETV4, ADGRE5, AGAP2, TSC22D1, RAB36, ELK3, LIPC, TRIOBP, PPARG, PLA2G7, CREB5, APOLD1,
DCLK2, GRAMD4, NME6, TRPV6, TTLL5, ABHD14A, BHLHE41, MAFF, TNFRSF21, COL9A1, KRT14, DVL1, KHNYN, EVA1B, TLN2, OSBP2, ATF3, EFNB3, TSR3, ADM2, GALNT6, THEM6, BRCA1, MAP4, DNAAF8,
FRAS1, TLE5, LETM1, FAM174C, RGS5, PACSIN3, KIF3B, LRIG1, APEH, PALLD, DSTYK, CPA4, WHRN, HSPA1L, AP3D1, AMDHD2, POLA1, WWOX, ESPN, FSTL1, H1-0, FKBP6, COLGALT2, NAA80, SHARPIN,
CETN1, NDUFAF3, CTBP1, TGFA, DIO3, DNAJB2, PLIN3, PLAT, GAS2L1, SIK2, LEP, MMP2, SLC22A13, SCN2B, IP6K1, RASSF2, RPP38, SPRY2, LDLRAD4, TMEM121, FBRS, KRAS, CEBPB, KBTBD11, PGLS,
CPPED1, REXO4, PLEKHB1, CSNK1G2, LRRN2, CNPPD1, AHNAK, NOP14, POMT2, ARAP3, AKAP12, AP2B1, ROM1, SLC20A1, CAVIN3, PEX10, SLC27A6, MAP2K7, ACVR2B-AS1, PFKP, CRISPLD2, ABHD2
